CPC017 PHH 24H-daunorubicin-10.0
Homo sapiens, Enrichr library LINCS L1000 Chem Pert

Set type: genes differentially expressed after treatment with a drug or compound
Resource: https://clue.io/

Up-regulated or higher (64):
ACAA2, APOA1, AQP1, ARL2BP, ATP2A3, ATXN2L, B9D2, BOP1, CCKBR, CEP72, CLBA1, CLOCK, CMAS, CNOT8, COCH, COPA, DCAF8, DICER1, DMAC2, DPT, ESR1, GABBR2, GZMK, HAX1, HBB,
HNRNPA3, IER3IP1, IGFALS, IL22RA1, ITGB5, ITGBL1, JAK2, JUN, KNL1, KRT16, LILRB3, LIMK2, LMX1B, LPCAT4, MBD3, MBNL1, MVB12B, NPR2, NR2E3, NR4A2, NRP1, NRSN2, NRTN, NRXN2, PAGR1,
PDE4DIP, PLEKHH3, PPAN, PTMA, RACGAP1, SNX6, ST8SIA3, TCF12, TCF20, TFCP2, TM4SF1, ZNF132, ZNF821, ZNF83

Down-regulated or lower (106):
- ACSL1 (acyl-CoA synthetase long chain family member 1)
- AGTR2 (angiotensin II receptor type 2)
- AKR1C1 (aldo-keto reductase family 1 member C1)
- ALDOB (aldolase, fructose-bisphosphate B)
- AMT (aminomethyltransferase)
- AMZ2 (archaelysin family metallopeptidase 2)
- AP1S2 (adaptor related protein complex 1 subunit sigma 2)
- APEH (acylaminoacyl-peptide hydrolase)
- APMAP (adipocyte plasma membrane associated protein)
- APOE (apolipoprotein E)
- APPBP2 (amyloid beta precursor protein binding protein 2)
- ARG2 (arginase 2)
- ARHGAP28 (Rho GTPase activating protein 28)
- ARID5B (AT-rich interaction domain 5B)
- ARRB2 (arrestin beta 2)
- ATP2B2 (ATPase plasma membrane Ca2+ transporting 2)
- ATP9A (ATPase phospholipid transporting 9A)
- BFSP1 (beaded filament structural protein 1)
- BMP8A (bone morphogenetic protein 8a)
- C19orf53 (chromosome 19 open reading frame 53)
- C2orf68 (chromosome 2 open reading frame 68)
- C6orf62 (chromosome 6 open reading frame 62)
- CA12 (carbonic anhydrase 12)
- CACNB1 (calcium voltage-gated channel auxiliary subunit beta 1)
- CACYBP (calcyclin binding protein)
- CADM4 (cell adhesion molecule 4)
- CALCRL (calcitonin receptor like receptor)
- CASC3 (CASC3 exon junction complex subunit)
- CASKIN2 (CASK interacting protein 2)
- CBFB (core-binding factor subunit beta)
- CCDC144A (coiled-coil domain containing 144A)
- CCKAR (cholecystokinin A receptor)
- CCL18 (C-C motif chemokine ligand 18)
- CCNA2 (cyclin A2)
- CDC14B (cell division cycle 14B)
- CDHR1 (cadherin related family member 1)
- CDK1 (cyclin dependent kinase 1)
- CENPC (centromere protein C)
- CEP83 (centrosomal protein 83)
- CEP85 (centrosomal protein 85)
- CHD9 (chromodomain helicase DNA binding protein 9)
- CIAO3 (cytosolic iron-sulfur assembly component 3)
- CKLF (chemokine like factor)
- COPS2 (COP9 signalosome subunit 2)
- COQ8A (coenzyme Q8A)
- CPLANE1 (ciliogenesis and planar polarity effector complex subunit 1)
- CRBN (cereblon)
- CTNND1 (catenin delta 1)
- DHRS2 (dehydrogenase/reductase 2)
- DNAJC4 (DnaJ heat shock protein family (Hsp40) member C4)
- DOCK9 (dedicator of cytokinesis 9)
- DPYD (dihydropyrimidine dehydrogenase)
- DSG2 (desmoglein 2)
- EDN1 (endothelin 1)
- EI24 (EI24 autophagy associated transmembrane protein)
- EML3 (EMAP like 3)
- ENPP1 (ectonucleotide pyrophosphatase/phosphodiesterase 1)
- EPRS1 (glutamyl-prolyl-tRNA synthetase 1)
- ERAP1 (endoplasmic reticulum aminopeptidase 1)
- ERLIN1 (ER lipid raft associated 1)
- FAM163A (family with sequence similarity 163 member A)
- FCAR (Fc alpha receptor)
- GLOD4 (glyoxalase domain containing 4)
- GNA11 (G protein subunit alpha 11)
- HEG1 (heart development protein with EGF like domains 1)
- HFE (homeostatic iron regulator)
- HHEX (hematopoietically expressed homeobox)
- HLA-DOA (major histocompatibility complex, class II, DO alpha)
- HLA-DRA (major histocompatibility complex, class II, DR alpha)
- IFNA2 (interferon alpha 2)
- IL4R (interleukin 4 receptor)
- IL6ST (interleukin 6 cytokine family signal transducer)
- ITPR2 (inositol 1,4,5-trisphosphate receptor type 2)
- JADE2 (jade family PHD finger 2)
- KANSL1L (KAT8 regulatory NSL complex subunit 1 like)
- LHCGR (luteinizing hormone/choriogonadotropin receptor)
- NAXD (NAD(P)HX dehydratase)
- NRG1 (neuregulin 1)
- NRIP1 (nuclear receptor interacting protein 1)
- OXA1L (OXA1L mitochondrial inner membrane insertase)
- PAK6 (p21 (RAC1) activated kinase 6)
- PLS1 (plastin 1)
- PRDX6 (peroxiredoxin 6)
- PSMC6 (proteasome 26S subunit, ATPase 6)
- PSMD2 (proteasome 26S subunit ubiquitin receptor, non-ATPase 2)
- PTK2B (protein tyrosine kinase 2 beta)
- RETREG2 (reticulophagy regulator family member 2)
- RFC2 (replication factor C subunit 2)
- SCP2 (sterol carrier protein 2)
- SLC19A4P (solute carrier family 19 member 4, pseudogene)
- SMARCD2 (SWI/SNF related BAF chromatin remodeling complex subunit D2)
- SMC1A (structural maintenance of chromosomes 1A)
- STAT1 (signal transducer and activator of transcription 1)
- STAT5B (signal transducer and activator of transcription 5B)
- STK10 (serine/threonine kinase 10)
- SYNGR3 (synaptogyrin 3)
- TAS2R4 (taste 2 receptor member 4)
- TBP (TATA-box binding protein)
- TMEM230 (transmembrane protein 230)
- TMEM258 (transmembrane protein 258)
- USP14 (ubiquitin specific peptidase 14)
- VPS28 (VPS28 subunit of ESCRT-I)
- XRCC4 (X-ray repair cross complementing 4)
- ZMYM2 (zinc finger MYM-type containing 2)
- ZSCAN32 (zinc finger and SCAN domain containing 32)
- ZSCAN5A (zinc finger and SCAN domain containing 5A)
